Organism: Homo sapiens
Source: BioGRID ORCS
Library: Human Improved Genome-wide Knockout CRISPR Library (CRISPRn, knockout, Cas9)
Format: Pool, negative selection
Genes scored: 17995
Analysis: MaGeCK
Hit criterion: Score.3 (FDR) < 0.05
Study: Chai AWY (2020), PMID 32990596

Hits (1399):
PPP1R8, CENPM, CRCP, PSMB5, AURKB, SMU1, TPI1, ARFRP1, SNRPD3, KIF23, BIRC5, ARL2, RPS19, POLR2A, RPL13, POLR3B, SF3B6, LSM7, BRF1, SF1, WDR18, SF3B5, YRDC, PRPF19, UBE2M,
INTS11, PHB2, TRMT112, PSMG4, POLR2F, RPS8, CNOT3, GPX4, EIF4A3, RUVBL2, ANAPC10, FAU, PSMB3, TSLIG1, CTDP1, POLR2B, VPS28, CHMP2A, MRPL21, PSMA7, LSM4, IMP3, TRIAP1, USP39, SOD1,
WDR77, UXT, DYNLRB1, SACM1L, NCBP2, DDX54, POLD1, XRCC6, UBTF, RPL36, UBE2C, TOP3A, PUF60, SNRNP25, SF3B3, RPL28, KIF11, CKAP5, PRPF31, DHPS, U2AF1, RRM1, PPAN, MFAP1, XAB2,
PRPF38A, DTL, WDR43, SBDS, DBR1, GPN2, CDIPT, TINF2, RACK1, IARS1, RPS11, SF3B4, MEPCE, FBXW7, TUBGCP4, RPL13A, AP2S1, VPS25, RACGAP1, NSF, GPN1, NAA50, CHEK1, DUT, CCT8,
COPS5, CRNKL1, PSMA2, DNMT1, RPL11, SPC24, RBM10, ABCE1, PGD, PLK1, POLR3A, GMPPB, HNRNPK, RBM14, TONSL, POP1, DDX20, MED11, SNRPD1, SNU13, PPIL2, PCBP1, RTF2, CDC27, ALG2,
PPP2CA, SDHC, RPL23, H2BC3, DDX47, LRR1, NAT10, VARS1, OSGEP, TELO2, TBCD, RAN, CCT3, PFDN5, SEC13, SART3, SARS1, KAT8, MAD2L1, GSPT1, SARS2, MARS1, MYH9, NOP58, DKC1,
NARS1, MAK16, POP5, VCP, PFN1, UBA52, EIF2S3, EIF3I, PHB1, MED16, MED20, PES1, RRN3, RBMX, CDK1, PFDN2, PCBP2, UBE2I, POLR2G, PCID2, DDB1, SUPT5H, PRMT1, LONP1, RTCB,
ATP2A2, CPSF2, BCL2L1, SNRPB, TBCB, MED24, ATP6V0C, CDC16, EFTUD2, EIF3B, SNUPN, QARS1, TIMM10, LAS1L, SRP54, CARS1, MRPL34, RPAP1, HSPA9, RPP21, RRS1, ESPL1, RFC5, POLR1F, NUP93,
PRMT5, RPLP0, RPL5, TXNL4A, TAF1C, RCC1, ELL, CHAF1B, ELOF1, FBXW11, KANSL3, POLR2H, POLR2E, SAE1, PPP4C, EIF3F, POLR1C, RMP24, EIF1, GINS2, RPS12, CTCF, ARIH1, WDR75, RPL18,
DDX19A, SF3A3, SRSF2, SNRPA1, LSM5, DHDDS, GNL3, POLR2L, RPE, TTC27, PYROXD1, UFD1, RPL8, PWP2, ADAT3, TOP2A, PSMC4, RPS16, BANF1, PAFAH1B1, DHX15, PRPF8, SRSF3, ATP6V1A, EIF3A,
ANAPC1, MED29, PPWD1, PPP1CB, RPS20, SNRPD2, INTS9, MRPL55, CSE1L, GUK1, ORC6, GTPBP4, SNRPF, POLRMT, RPA1, ERH, COPB1, SEH1L, HSCB, TRNT1, UBA1, CDC23, EIF3G, HNRNPL, DCTN3,
SRP19, MCM3AP, U2AF2, NIP7, RRP7A, C19orf53, GEMIN8, CAND1, NUF2, FNTB, FIS1, DMAP1, CSTF3, EEF2, MED4, BUB3, WDR33, NOP56, BUD23, PMF1, NSMCE1, ALDOA, KPNB1, NCAPG2, ALG1,
CIAO2B, RPL10A, SYMPK, NUTF2, CFAP298, SNW1, CHMP6, TRIM37, MARS2, BCAS2, THOC2, MED26, FARSA, CCT7, VMA22, RRP1, LUC7L3, CENPN, CLP1, NUCLEOLIN, RPL37A, GINS4, SMC3, TPR, XRN2,
CDC37, SKP2, NOP16, SNRNP200, UBL5, ATP6V0D1, EIF3D, NSL1, PRPF4, GEMIN5, TRMT5, KARS1, SSRP1, SRCAP, EIF4A1, ARMC7, USP7, NUBP1, COPB2, MCM2, BAP1, TICRR, MED27, EFR3A, AQR,
ATP6V1B2, DDOST, NCAPG, EIF5A, RPP38, SRBD1, DDX10, CDC123, HNRNPU, TAF6L, MDN1, COPS8, POLR3K, RPL27A, NVL, MRPS6, LSM11, HAUS5, SRSF7, DTYMK, MED14, DDX49, RPA3, NELFCD, ACTR1A,
FBXO5, PTPA, SF3B2, SNAPC2, CPSF1, SPOUT1, PAM16, TOE1, MVD, RPS23, ING3, SUPT4H1, BOP1, CDK6, AARS1, DDX5, ZRSR2, SDE2, UBE2S, POLR2M, NOL10, WDR70, GEMIN6, NHLRC2, MRPS12,
WEE1, OGT, GRB2, SNAPC3, POLR1B, PSMC6, FBL, PSMC3, RPL3, RNGTT, POC1A, METTL16, GTF3C5, LSM2, GPKOW, INCENP, URB2, SMC6, CPSF3, GLRX5, PTPMT1, MTREX, PSMA4, PGM3, EIF2B4,
WDR3, ATP6V1E1, ISCU, HAUS1, DCLRE1B, CCT2, FARSB, CENPA, KEAP1, KIF18A, MCM5, BCLAF1, ECD, SRSF11, RBBP4, EIF2B5, TUBB4B, KRR1, RPL4, DDX39B, SRSF1, MIS18A, PCNA, EIF2S1, BRF2,
AP2M1, UTP20, NUP133, HNRNPM, TUT1, CCNA2, PSMB4, EWSR1, ARPC4, AIRIM, TBL3, RPS9, SUGP1, PHAX, PPIL4, FDX2, TANGO6, RPS3, NGDN, COPS6, ICE1, POLR2D, TSR1, LYRM4, BRD2,
BRD4, PRC1, VIRMA, MARK2, NIFK, USP5, MRPL10, CHCHD4, TIMM13, RRP9, KIN, CDC42, NHP2, HDAC3, TRA2B, PDRG1, PAK1IP1, GARS1, STRAP, CCNH, ZWINT, CLASRP, UTP6, WDR7, GRWD1,
GEMIN4, RPLP2, RABGGTA, DDA1, RNPC3, EFL1, RPL27, IKBKG, PSMA6, THG1L, CTPS1, CENPW, H2BC9, IGBP1, CMPK1, TUBGCP6, KATNB1, SNAPC1, RHEB, WDHD1, EPRS1, CAPZB, RBBP5, EIF1AD, ACTR10,
POLR3H, ATG9A, CDT1, NAA20, TOMM22, UPF1, NRF1, UPF2, CDC20, TRAPPC3, SMARCB1, URB1, ZPR1, MRPS25, ERCC3, LETM1, GTF2E1, RNF31, RPF2, PPP2R1A, SLC7A6OS, COPA, WDR1, DDX21, STN1,
MAX, CDK7, NUDT21, UTP4, TUBG1, EIF6, SEPSECS, CSNK2B, YJU2, GATB, HARS1, SPC25, GFPT1, RPL35, RBM33, DYNC1I2, AAMP, FCF1, SLU7, SNRPB2, ENO1, PRELID3B, MED23, SLC35B1, ELP1,
TRAPPC1, USPL1, WAC, FDXR, SKIC8, RPL18A, SS18L2, MYBBP1A, CDC73, LTO1, LSG1, PFDN6, PLK4, ABT1, H2AC17, MAGOH, NOL9, DNLZ, PPA1, LARS1, EXOSC6, RPLP1, DIMT1, PHF5A, POLD2,
SUPV3L1, GEMIN7, MRPS21, CTU1, ELAC2, DCTN5, SUPT6H, DDX56, POLR2C, ACLY, CNOT1, SENP6, MRPS10, WBP11, THOC5, RBM19, RFC2, NLE1, PTPN11, ACTL6A, YARS1, MED18, SIN3A, IPO13, ATXN10,
MPHOSPH8, CINP, NAPA, PKMYT1, EDC4, USB1, TMCO6, PNO1, PSMA1, RNMT, DHX9, HCFC1, EIF2B2, TTI1, HEATR1, PSMD6, MRPS16, CAD, RPS13, NOB1, COPS4, PDS5B, GNB1L, WDR82, UTP15,
SMG6, ELOB, NUP85, TP53RK, VPS53, NPLOC4, TARS1, TXNL4B, DYNC1H1, PGGT1B, MRPL36, CIAO1, GINS1, RAE1, MAT2A, MED22, NOM1, TOP1, NOL7, DOHH, CTC1, GPS1, IKBKB, RBM17, TRAPPC8,
LSM10, PDCD11, DNAAF10, EMC3, NPAT, YPEL1, UROD, HAUS4, NOSIP, CFAP20, SHQ1, GAK, CENPK, RELA, DNAJA3, WWTR1, CNOT11, MED9, ATR, ALG14, DDX18, MTPAP, RARS1, TFIP11, MED6,
PCF11, TPRKB, EXOSC4, TIMM29, WARS1, SNF8, PSMB2, MOCS3, SAMM50, RAD51, RSL1D1, NDOR1, GTF3C4, PARS2, ANAPC4, ARHGEF7, RPA2, WDR74, MRPL38, NUP50, USP9X, CLNS1A, ORC4, THOC3, DHX35,
RRM2, MCM7, XRCC5, CIRSR, CSTF1, MRPS18A, MED28, PSMA3, MED21, RANGAP1, CCNK, POLR3E, SPCS3, DNM2, PDCD7, CHERP, RAB5C, WDR83, NUP155, COASY, TAF1A, SF3A2, LARP7, RPS21, ATP1A1,
TSR2, PPIL1, EXOC3, INTS4, COPZ1, ADAR, RPL19, SF3A1, CD44, PSMD2, CTNNBL1, ZNHIT2, PSMD3, XRN1, AARS2, LAMTOR3, TAF1B, GTF3C1, YAP1, EXOSC9, UTP25, NOP9, SMC5, URI1, LSM6,
ILK, INTS2, NDUFA13, SDAD1, RIOK2, RPL30, OPA1, SNRNP40, FZR1, GNL2, CHMP3, PRPF6, RPN1, ABCB7, ATMIN, DAXX, TRAF6, DDX6, ACTR3, RMP64, RPP14, ACIN1, KDM8, RPL36A, DDX41,
AFG3L2, EPG5, USP37, EGFR, STEEP1, CENPT, SSU72, CMTR1, PSMD4, NUP43, MVK, THOC1, RPS29, RPL14, E2F3, RABGGTB, EIF4G2, CUL3, NOC2L, EIF3E, NCBP1, LTV1, PRELID1, SKP1, ZNF511,
YARS2, RPN2, NDE1, TFDP1, DCTN6, WDR25, NELFE, GTF2E2, EIF4E, PGS1, MMS19, PTBP1, URM1, TIMM22, POLR1E, TAMM41, EIF2B3, CDC7, JUN, ELP5, STAMBP, TIMM9, PDPK1, PIK3R4, DGCR8,
RAC1, TOMM40, NEDD8, CDK9, GTF2B, METAP1, NAA15, RINT1, SEC61G, SNAPC4, SUPT16H, VPS37A, ACTG1, TRIM28, OGDH, MRPL47, MRPL54, HINFP, WARS2, COPE, RAD1, AMBRA1, TOX4, TUBA1B, RNH1,
RRP15, CHMP1B, POLA1, VPS4B, KCMF1, POP4, RPP25L, RAB6A, CTR9, SNRNP70, BRIX1, PRR13, PRPF38B, ZBTB7A, RPP30, SGO1, MPI, PRPF40A, PREB, UBAP1, AATF, BUD31, DHX37, LIMS3, NCAPH2,
GPATCH1, MCM6, MED31, GTF2A2, PRPF3, CCAR1, RPL15, ALG13, ICE2, STX18, GBF1, NOL12, ZNF207, TIMM17A, SYS1, LIN52, GMPS, MTOR, PSMB7, TRRAP, ARCN1, RBBP6, TSG101, GPATCH8, PSMD14,
ELP3, MCM4, PLRG1, SREK1, RNF20, PSMD11, ACTR2, USP36, COPS2, POLR3C, ELP4, ZFP36L1, MRPL39, CEP44, HJURP, RPF1, TRMT61A, RRAGC, CENPE, PKM, FLII, DONSON, SMC2, CCNC, PPP1R7,
CXXC1, MPHOSPH10, YAE1, ITGB1, FOXM1, ECSIT, MED30, GAPDH, NOLC1, NFU1, RSRC2, CNOT9, SSBP1, MED19, YJU2B, DHX8, VEZT, ZCCHC9, SRRD, CIAPIN1, ANAPC2, YEATS4, TUFM, LSM3, NRBP1,
GNPNAT1, PSMG3, POT1, ATF7, AIFM1, ATP6V1C1, MRPS27, HYPK, NUBP2, POLR2I, MAD2L2, HNRNPH3, CIAO3, TTI2, PSMB6, LENG8, GTF3A, KNTC1, PITRM1, MTA2, UTP18, PRKRA, ATP6AP2, TEDC1, VARS2,
NASP, DHX36, PAK2, MRPL16, ZNF335, TIMM44, MED1, DCP2, METAP2, OIP5, NSMCE3, UBE2D3, MRPS14, MRPS22, CCDC59, GTF2H1, DAP3, RPUSD4, SYT15, TRAPPC2, MRPS35, AFG2B, VRK1, MASTL, FBXO42,
NDUFB7, RFC4, NOP14, QRSL1, RIOK1, POLE, SRPRA, SMC4, TXN, VDAC1, ABCF1, CEBPZ, EXOSC2, DDX51, BMS1, ATP6V1G1, TEN1, NDUFA11, ATP5PB, UBA3, WDR12, PNPT1, TAF10, ANKLE2, HAPSTR1,
VBP1, DAD1, DSN1, SNRNP35, MATR3, ZNF407, CTU2, WDR48, TIMMDC1, WDR36, ISG20L2, SSB, TEX10, INTS1, MRPL20, UTP11, PHIP, UAP1, PSMD12, METTL17, MFN2, PPP1R10, DNAJC9, PRIM1, MAP3K7,
EHF, SPNS1, LARS2, ANAPC11, CDC45, RPS19BP1, SMNDC1, MCM3, PHF6, MCL1, CHUK, INTS15, PMM2, DPH3, POLR1H, SAP30BP, INTS10, SASS6, MCMBP, NUS1, SPDL1, PIK3C3, SEC63, ATP6V1H, SETD1A,
ATRX, JMJD6, TMA16, PRPF18, H2BC4, HAUS8, IGLON5, MSTO1, IMP4, BPTF, ETF1, DDX27, CNOT4, METTL14, CIT, ENY2, BYSL, TNPO1, RPL6, MRPS34, RBM42, MRPL28, TUBE1, ALG11, INTS7,
RCL1, SNRNP27, XRCC3, MRPL44, SRPRB, EXOSC8, CCT6A, REXO1, JUNB, MRPL23, RPAP3, SMC1A, NCAPH, TTC1, SLC25A5, KANSL2, FBXO11, USP10, TFB2M, MRPL9, DR1, HAUS2, DDX24, DPH1, HSPA13,
MRGBP, DEXI, NOL6, FUBP1, NEDD1, DARS1, TAF6, THUMPD1, CDRT15L2, DROSHA, PCYT1A, UNC45A, TUBB, ATP6V0B, NDUFA6, RBM15, SEPHS2, NSA2, DNAJC11, DDX1, TRAPPC11, ZNF574, ATP5F1A, KIF14, MRPL46,
BUB1, COQ2, HMGCR, MNT, DSCR4, LDLR, GRPEL1, TIAL1, YTHDF2, WDR73, SGF29, RIPK1, NAPG, RPS15, E4F1, ACTB, ERI1, ARMC5, ZMAT5, PSMA5, PELO, NSMCE2, PISD, YKT6, PPP1R12A,
RBX1, FCHO2, RPL7, UQCRH, CHAF1A, POLR1D, NDUFC2, EIF3M, FARS2, DNAJC17, SRSF10, PDSS1, RBM25, TUBGCP2, CEP192, TBL1XR1, MYO15A, LAMTOR4, MRPS18C, RPS5, GTF2H4, ZNF638, H2BC15, UBE2NL, PTTG1,
UBE2V1, NOPCHAP1, TCOF1, RAMAC, ZNHIT1, HTATSF1, TSEN15, STAG2, KDM2A, SON, COX4I1, RPS15A, FDPS, NDC80, USP34, DPY30, TPX2, ISCA2, CCT4, DUSP10, TTC4, RALGAPB, MTG2, TCP1, RAD51C,
SRF, BRPF1, PSMD13, TCERG1, FXN, CCT5, RPS18, NELFB, MRPL37, PKN2, PHF23, NUP160, AFG2A, RNPS1, TUBA1C, NDUFS7, SLC25A38, ZC3H8, TOPBP1, CCDC6, MRPL17, GFM1, LIN7C, LAGE3, BIRC6,
SNAPC5, SMS, IPO11, DDX59, PPP2R2A, HMGCS1, PTPN12, CRCT1, GINS3, TTF2, MRPL43, LCMT1, DHX16, APIP, METTL3, UBE2L3, SLC25A26, CDK11A, CSNK1A1, COG3, FKBP1A, AURKA, GNL3L, LYRM2, PAF1,
U2SURP, RPL31, SKA2, THAP1, PPP1R11, CENPL, PPP2R3C, ZNF236, NRDC, PABIR1, CFL1, TFAM, MRPS26, VPS72, POP7, TRAPPC5, HUS1, SLC25A3, RPL26, BTAF1, ARF4, SLC2A1, GTF2A1, OGA, RAB35,
H2AC16, GOSR2, NAA30, PSMD7, TUBGCP5, RPSA, GIGYF2, CDC6, RANBP3, PMPCB, NCOA5, RIC1, TARDBP, NUDCD3, KPNA2, GABPA, MRPL24, TTK, CENPC, BIRC2, AASDHPPT, RPS24, MRPL4, IDH3A, VPS54,
PSMB1, NUP153, RPS7, CYB5R4, CENPQ, EIF5, HAUS6, ANAPC15, MBTPS1, DHX38, SEM1, SRP14, HAUS7, KIF4A, TIPARP, VPS18, RPS6, POLA2, TUBGCP3, MRPL19, MCPH1, GTF3C3, SMARCA5, NDUFAF7, THAP5,
TAF8, AURKAIP1, GTF2F1, VMP1, GPI, PPP1R2, PABPC1, POLR3F, TSC2, BCCIP, ATP6V1F, PABPN1, DNAJB6, NAA38, RPL38, RPL17, RPL35A, RPL32, RPS2, RPS14, EIF3CL, RPL23A, DENR, POLR2K

Screen: Cell-essential genes in ORL-215
Authors screened for genes whose KO resulted in decreased fitness in this oral squamous carcinoma cell line
Cells: ORL-215 (Oral Squamous Cell Carcinoma Cell Line)
Setup: Timecourse, 18 Days
Phenotype: cell proliferation
